Set: Endosulfan
Species: Homo sapiens
Database: Enrichr library LINCS L1000 Chem Pert Consensus Sigs
Set type: genes differentially expressed after treatment with a drug or compound
Resource: https://maayanlab.cloud/sigcom-lincs/#/Download

Up-regulated or higher (247):
KYNU, AHI1, CYP2E1, PDLIM1, AKAP12, SEC14L1, PLAUR, PLSCR3, ACTN1, MNAT1, KLF9, LPXN, INHBA, TRPV2, CTSZ, HDAC9, TPBG, EFHD1, CD38, WDTC1, MRPS2, ATP13A3, YWHAE, TARBP1, SUN1,
CXCL1, PLPP3, IL6, PAMR1, LTBP1, UGDH, SPRY4, UBR4, ESM1, ZNF331, BAG2, POSTN, JMJD6, PER2, EPN2, ASAP2, STEAP1, TFPI2, UGP2, EIF3A, PDLIM4, WNT5B, STAM, ABCG1, SMYD2,
MCOLN1, TSPAN5, DVL1, SEMA3C, ZNF586, SATB2, NAV3, PDZRN3, SHB, NDEL1, S100A8, MAP4K4, LTBP2, HEY1, CNN1, RFC2, ARG1, ACTC1, HAS2, LRBA, LAMC2, CHST2, RGS10, ZSCAN18, GSTO1,
ANXA1, ABCC1, BASP1, DEPP1, CD59, NES, NAMPT, DUSP6, EPS8, TIMP1, MET, CSF2RB, SLC14A1, IL33R, TRIB1, EIF4H, LEPR, LCN2, MYC, CA2, RASA1, KANK1, MMP8, MACF1, DNM1L,
MLPH, CX3CL1, PKP4, SAT1, FBN2, NGRN, EFHD2, DLX5, DIP2C, HLA-DQB1, BCL2A1, IL7R, ACADVL, EGR3, RBP1, KLHL21, MINK1, C2CD2, SERPINA3, CA12, SERTAD2, SMURF1, GPRC5A, PDHX, HLA-DQA1,
ELMO1, CEP170, AQP9, SLC2A10, MYB, PLAT, AKT3, LAMA4, PHLDA2, SOX9, IL4R, RERE, TRIM44, PHLDA1, CAV1, DUSP2, CXCL3, SPAG4, HAS1, FOSL1, IVNS1ABP, ACVR1, PLBD1, MDK, HMGCS2,
CD44, DRC9, STC1, ITGA5, CXCL8, CAPN2, HACD1, CD177, AP1S2, EGR1, ENG, TBX2, S100A9, HMGA1, SEC16A, SULF1, DLD, MPHOSPH6, VWF, TIAM1, PSTPIP2, CHST15, DOCK10, TNIP1, KCNN3,
BMI1, SLC26A2, FCER1A, VEGFC, PBX3, PPP3CB, AGR2, NT5E, ATP6V1D, FOXG1, WIF1, INPP4B, DUSP4, CSGALNACT1, DNMBP, CA8, ITGA4, LIF, BTBD3, PLEK2, CCR2, AREG, CHD1, HMGA2, PNKP,
EREG, SPRY1, ABL1, CASP10, IL1B, NUDT11, DHRS9, DEPTOR, BHLHE41, PENK, SMTN, SLC25A14, TNFAIP3, CXCL5, IER3, JCAD, ZBTB38, MYOF, FGFR4, PIP, CXCL2, MPPED2, PERP, EFNB2, MICAL2,
APOLD1, ADAM19, LEF1, GPER1, VAT1, CES1, CCL20, LTF, TRIB2, S100A12, CDC42, KCNMB1, MMP12, FXYD5, TBC1D1, MMP9, PITPNC1, ANO1, TNFAIP1, YME1L1, ZC3H12A, CXCL6

Down-regulated or lower (246):
CLEC2B, FADS2, FOLR1, PCSK1, CCNB2, CIAPIN1, SLC2A5, GNLY, TRPM4, SPINK4, SPINK1, IGFBP2, FGG, FCGBP, CXCL14, IL18, HMGCS1, FABP1, SPOCK2, TRIM22, PCYT2, OLFM1, DNAJB6, PCLAF, RPS4Y1,
RARRES2, STAB1, NKG7, TIMP3, SPINT2, JPT1, C1S, LUM, SCPEP1, MFAP4, GRHPR, MAL, GABRE, SELENOP, COL4A3, MSMO1, CLU, PSAT1, PEG3, KCNE4, S100A14, SPARC, ZBTB16, DNAJC6, FADS1,
CARMIL1, FBLN1, NAT1, G3BP1, PTGER3, PDZK1, NEFM, MATN2, SLC7A7, MELK, CHGB, CDH1, PLSCR4, FMO1, NUPR1, COBLL1, CPE, PDLIM2, FRZB, ABHD4, PTGDS, AOPEP, DPYSL2, WASHC4, RGS13,
RAB25, NR1H3, SERPINA1, RPS27L, EEF1A2, DHRS11, MAF, CYFIP2, TGFBR3, KCNK12, YEATS4, DLK1, C2CD5, IRS2, SLC6A8, HOXC6, NFIL3, EIF1AY, TAGLN, CPS1, PSAP, PITX1, PRSS12, HAMP, ANK2,
KCTD12, HSD17B7, PDZD2, CHAC1, GCH1, ABHD3, GALNT3, DTX4, CYP4B1, MGP, KHDRBS3, RAI2, MUC1, MAOA, RAD51AP1, SERPINB5, ADGRE5, NMU, EFNA1, ABCC3, TMEM45A, NDUFB7, SERPINH1, REG1B, GAS1,
APOM, CHRDL1, CRYBG1, LAMP1, XPNPEP2, B4GALT4, C7, FGB, SGCE, CGRRF1, SEL1L3, FDXR, CTSW, DMAC2L, GSTA1, NUSAP1, HACD2, TMT1A, TNNC1, SMCO4, GTPBP8, TSC22D3, SERPINF1, ACAT2, DCN,
LGALS2, SCG2, CEACAM5, EBP, ALDOB, ERG28, TNFSF4, DAPK1, USP9Y, IDH1, PCCB, OSBPL8, CALCB, HOPX, TXNDC9, SECTM1, PRDX6, DNASE2, KRT13, PTGER4, LGALS3BP, REEP1, APOA1, TYMS, CRIP1,
LPCAT1, APOB, TMED3, HSPA8, CDKN1C, ARG2, PTN, MTUS1, HMOX1, CALB1, C1R, SHMT1, AQP3, PRODH, MSLN, VAMP1, SUCLG2, GNPTAB, SCNN1A, NELL2, RBM34, MXRA5, TM7SF2, GINS4, HMGN3,
IMPA2, PTPN13, CD99, SH3YL1, ACOT7, CRYAB, FADS3, BPHL, CTSC, SLC30A1, PPP1R16B, MAFB, MEIS1, CLDN1, DHCR24, GMDS, DSG3, TSPAN8, PCTP, TACSTD2, DHCR7, TRIM16, SYBU, NOTCH1, RETREG1,
WT1, FKBP5, CD9, ASS1, KDM5D, AFP, L1CAM, CALCA, DBI, IDI1, ARL6IP1, LY6E, VSNL1, TNFSF10, PRUNE2, PPP2R2B, PEG10, GULP1, LIPA, MB, ADGRG2
